# PXMP2

Organism: Homo sapiens
Source: Harmonizome dataset CM4AI KOLF21J CRISPRi Gene Perturbation Atlas
Set type: gene perturbation
Association: gene-gene perturbation associations by differential expression of gene A following perturbation of gene B
Measurement: gene expression by RNA-seq

peroxisomal membrane protein 2, 22kDa.  (NCBI Entrez Gene Database, 5827)

Increased expression (430):
LOX, KCNB1, ERN2, NOD2, ZNF816, SCML1, FCRL5, FREM3, DNAH12, GUCA1B, SLC46A1, KLK1, SERPINI2, PTH2R, MINAR1, ZNF443, CARD14, MS4A4A, MROH9, NFKBIL1, SOWAHD, NBPF9, TMEM255B, KCNE4, HEPHL1,
GNAZ, APOL2, TRMT10A, ALDH1A2, ART5, WNT3, CASS4, TLR6, RHPN1, ZNF25, BBS10, TAS2R4, PRLR, SH3RF3, SLCO1B1, SFT2D3, GMIP, ANO3, SASH3, OR6A2, TMEM82, GNG11, FMOD, WNT8B, UBE2QL1,
RFX6, SLC44A4, CRYGN, MPPED1, STX1A, IL6R, HYPK, B3GNT3, KCNIP2, TBC1D9, SLC5A11, NRROS, GCKR, GATA1, TLR2, REC114, OXTR, TDRD6, ZSCAN22, TMEM79, BBS12, C9orf43, SCN7A, SEMA3G, CCR3,
MMP23B, ZNF221, ATOH8, ITIH2, EVPL, CFAP58, CLDN18, IL1R1, SLC10A5, ZNF528, SERPINE3, RNASE9, IL23R, SMCO1, HPSE, LTF, NOXRED1, GRM6, TNFSF4, CHRNB2, TAS2R13, UNC5CL, MPL, DENND3, CHD6,
BMP1, MYO16, LGALS4, CLDN15, MYO1G, NPNT, CLCN1, HLA-DPA1, IKZF1, CHRNB4, C5orf34, P2RY2, DNAJC5G, TMEM229B, FAM167A, RFESD, GLS2, COX7A1, FOXD1, SACK1A, ACHE, TMEM120A, SPINK6, CX3CL1, NXPH3,
PGAM2, SYBU, LOC390937, FGF20, P2RY8, SYT15, KLHL32, ARHGDIG, MYL10, MAMSTR, PPM1M, MEI4, HLX, PLEKHG7, UPK3B, CPED1, CD96, IL11RA, ELAVL3, FGL2, ZEB2, MUC1, SLC22A13, BMP8B, NPSR1,
ADAM33, TCL1B, XCL1, FNDC7, RSPO3, TMPRSS9, ADH1B, COMMD7, DIRAS2, ZIC4, ADAD2, OR2A14, ASB2, KCNJ8, UGT1A8, CELA3A, PON3, WNT3A, KCND3, HORMAD2, ACMSD, AGT, ADORA2A, CLGN, LIX1,
IQCC, SP140, CMYA5, CXCL17, CRYL1, SCD5, TUBA8, CRYBA4, DKKL1, RBIS, ABCB4, THADA, CRYZL2P-SEC16B, TNN, SLCO2B1, KLHL1, BEAN1, TRPC5OS, RAB40B, ZGLP1, ITPRID1, FERMT3, STAB2, NEK5, SLC7A14,
C8orf58, THSD8, ODAD1, FAM240C, INSYN2B, CLIC2, HAMP, SCUBE2, AQP5, DLL1, CDH12, DOCK10, SEC14L6, MUC19, TMEM130, GEM, GPRASP3, KIF3A, TRIM58, GABRR1, POU2AF1, RANBP3L, TAF7L, ABTB1, SLC52A1,
HHLA1, ZNG1A, CCDC74B, GCOM1, NTF4, SFRP4, PCNX4, LRRIQ3, ZCCHC18, IL21R, HPD, ALS2CL, EMP1, CTSK, CCDC178, PYY, IL32, TMEM215, TCN1, ANXA8, ANXA1, TGM2, AOC2, DCLK2, GEMIN2,
FRMPD1, OTOGL, NKPD1, SERPINC1, WFDC13, GOLGA8M, TRIM71, SRD5A2, PSTPIP2, PHOX2A, SFTA2, GALNT5, PCDH20, ZNF641, KLHL21, MYOZ1, ST18, PM20D1, CELSR3, LRRC75B, RGR, PRR15L, AK8, QRFP, WDR72,
BCL2L15, PRSS50, FCN3, ZNF470, TSPAN10, SPMIP9, SLITRK4, ACTR3C, PPY, GALNT16, TLCD2, TSPAN16, CISH, CYP2C19, KLHL17, KIF26A, MMP3, ARRDC4, NBPF20, LHX5, CUEDC1, GDI2, SETD4, SACK1E, ESPN,
DNM1L, SERF2, PSMD13, CPNE2, SSBP2, ZNF774, SCUBE1, GRK4, NDUFA5, FKBP9, DMC1, CDC42EP4, YIPF5, TAP2, SPTSSB, RNF208, HSBP1L1, SALL4, FADS3, NRXN3, CYRIB, KCNMB4, UBE2Q2, SSR1, PDLIM1,
TCTN1, RNF123, P4HA2, PRPF18, SULF1, NKIRAS1, CCPG1, ZMPSTE24, SKA3, GLRX2, SLC38A2, P3H1, RAB29, FHIP1A, SMG9, UBE2H, CHMP7, ALDH1L1, COG8, TANK, SRSF10, HABP4, TOR3A, PPCS, ZC3H12B,
RELA, MAPK1, ANAPC1, TMX3, DNAJC6, STXBP5, FXYD7, CYB5R3, RNF152, CDPF1, NOVA2, SUPT5H, CKS2, WDR33, RSPH3, UHRF1, NDUFC1, CNOT4, SLC1A5, ZNF814, ELK1, ANKRD46, GPC5, DHRS3, PRR36,
GCHFR, CAND2, STK11IP, TEX14, TPM3, RIC8B, BLOC1S2, SRF, ATP2C2, TEAD4, PCDHGA10, SSTR2, TSPOAP1, RND1, TJP3, C9orf85, TMCC2, TSHR, CLVS1, TIGD7, TMBIM1, IPO13, PBLD, USP19, IFFO1,
SMIM10, CRISPLD2, NCDN, PABIR1, CMTR2, PFKFB4, DSG2, MYO1C, NUMBL, PTPRN2, DDX23, NBPF1, MFSD1, AKAP19, GLYCTK, ZNF804B, S1PR5, HSPA12B, HYAL3, TRIM69, EML3, ACTR1A, NEK6, NT5C2, H3C1,
THYN1, GABRB3, TNFAIP3, S100A2, CFAP61

Decreased expression (200):
ATP1B2, MTSS1, TAGLN3, CEP41, JMJD6, DMRTA1, IER5, WDR62, PEX11B, PMM1, HVCN1, PLEKHA3, CD83, C14orf39, ZNF416, CFAP92, AKAP9, TEX30, VGF, PVR, FBXO42, PHLDA3, MMP25, ALG14, GCA,
CCDC180, KBTBD8, CCNDBP1, ENPP4, RASSF5, PORCN, ABI3BP, RASL12, GPER1, BRF2, WDR31, SLIT1, CYB5R1, GABRG3, GPRASP1, HRK, GLIS2, AOX1, CORT, ZNF408, DNAH9, ZNF165, MCOLN3, TINAGL1, C5orf63,
CATSPERT, CDK3, MASP1, TRIM34, LMOD1, ANO9, BCAN, CYP27A1, ST6GALNAC3, RNF207, CKMT1A, LINS1, GARIN2, BOC, CHMP4C, SPATA1, JAK3, KIFAP3, PPIL6, FAM162B, AMY2B, SLC35C1, PLPP6, YAF2, EBF1,
OPLAH, SEMA3D, FOXI3, NCOA2, KIF20A, MTRES1, BLVRA, PAK1IP1, ALKBH2, SENP7, ZNF789, A1BG, FCHO1, IMPDH1, ARAP3, FHOD3, SHB, TMEM170A, KRT18, PFDN5, SLX4, TFPT, TNRC6C, LTV1, AP1AR,
DHX32, GNG10, SULF2, LGI2, MLXIPL, BZW2, ATF3, SLCO4A1, HHIP, PREB, SHKBP1, SHISAL2B, SHFL, ZNF526, BSG, MRPL58, IER2, TLE5, ARL17B, STAT2, ZNF514, GRK5, SUPT6H, EGLN1, ZNF607,
PNPO, DNTTIP2, ZNF714, TPM2, OLFM2, CAP1, WWC1, AGFG1, MSMO1, AGPS, DISP1, DYNC2H1, UBE2D4, SIPA1L2, MRGBP, C6orf47, SBF1, BDNF, ZBTB2, KLF16, TRMT10C, LRRN2, ISOC2, TFB2M, PRKRIP1,
MMGT1, WDR25, DCDC2C, MED17, COMMD10, ACYP1, RRP1B, RRAS2, OSBPL3, MALSU1, TMEM181, IMP3, EIF6, CCDC14, EIF2B2, LPP, DAPK2, CNKSR1, PRSS35, CCDC142, RPP14, TTLL3, GLT8D2, FAM110A, ODAD3,
CLDN19, CD101, PLXNA4, H4C4, CBY3, CLVS2, TRIM8, NOL4, IPCEF1, FBXO33, DNALI1, KCNC3, FBXO8, TGFBI, ZNF181, APOBEC3F, MYOCD, BTN3A2, KIAA0513, PIPOX, PFAS, CLDN10, SP110, PSMA7, CHST12
